Organism: Homo sapiens
Source: Enrichr library LINCS L1000 Chem Pert Consensus Sigs
Set type: genes differentially expressed after treatment with a drug or compound
Resource: https://maayanlab.cloud/sigcom-lincs/#/Download

Up-regulated or higher (247):
S100A8, AMD1, RAB13, IFNGR1, CRIP1, TJP2, ARHGAP26, USP46, AFF1, DUSP1, S100A12, PLBD1, PLCL1, GDI2, BCL6, DDIT4, CYP4B1, TSC22D3, ACSL1, KLF4, ALCAM, CCNA2, EMX2, FOSL2, SIK1,
IMPA2, OSTF1, PALMD, AK4, STOM, FCGR2A, SLC19A1, CST3, PER1, ZNF189, MT1M, GYS1, IGFBP2, NUDT4, MAL, SLA, CD93, NDEL1, GLUL, TACSTD2, VWF, HSPB1, PGM1, IDH2, RBMS1,
FKBP5, HEBP2, CEBPD, UGP2, HIPK3, MGAM, GRAMD2B, BBOX1, GLTP, RAPGEF5, PIK3R1, OGA, CITED2, EIF5A, MRPL33, TIPARP, KLF6, CFLAR, NR2F2, RNASE2, CSTA, TYROBP, SLC31A2, LTF, ELL2,
PDP1, RHOB, PRPF4, PMAIP1, KLF9, MS4A3, FAM107A, ADI1, FPR1, IRAK3, PDZD2, MAOA, PWP1, VSIG4, AGTPBP1, HILPDA, CD48, DMD, CYB5A, RBPMS, GABPB1, OXTR, ANXA1, ZFP36L2, PRKCH,
TFCP2L1, ADGRF5, PLSCR1, CD163, TARBP1, CRYBG1, SGK1, TXN, TNFSF10, IFITM2, APOLD1, DDX21, ATG5, PCNA, IRS2, LAPTM5, BSPRY, S100A10, JADE1, MBNL1, MPZL2, NFKBIA, RGCC, THEMIS2, SELENOW,
RAD23B, COBLL1, IGF2BP2, SLC5A6, PLEKHA1, SRGN, TCEAL1, CSDE1, FOS, SRPRB, ZFAND5, RGS1, SAMHD1, IFITM3, ADM, YBX3, ELANE, NCOA4, ENDOD1, FABP7, AHNAK, BAG3, SERPINA3, OSBPL11, PMP2,
B3GNT2, ENPP4, PON2, RASSF4, ZBTB16, CHIC2, CHL1, HSPD1, MGP, ALDH6A1, CTDSPL, KLF2, NAMPT, ATP1B1, MT1E, AIF1, NEDD9, MSMB, RPS6KA2, MPO, EIF4B, PTK2B, SELL, CPM, PSRC1,
NFIB, RAF1, CCDC6, GNA13, DEPP1, NPR3, FOXO3, GSAP, SSR3, SMAGP, LAMP5, PDK4, ABHD5, MT1F, STXBP6, NBN, SLC2A3, CD9, TNFAIP3, MYC, UQCRH, MCL1, MNAT1, CHP1, SCAMP1,
SCYL2, MAFB, ESRP2, TNS1, HOPX, DKK1, TCEAL4, KBTBD11, S100A9, MEF2C, OXCT1, CD34, ARHGDIB, F3, AQP4, SAP30, PLLP, TPBG, NDUFAB1, LMNB1, HSPA2, SSBP2, PLN, PTPN1, GLRX,
TLR2, IL6ST, RDX, HERPUD1, HCLS1, EFEMP1, SLC19A2, HBB, PRKAG2, ARID5B, PPP2CB, ZFP36, KLF7, TXNIP, MAOB, GADD45B, EXOC5, GBE1, GNAQ, GUCY1A1, GADD45G, DEFB1

Down-regulated or lower (246):
A1CF, ACKR3, ACVR1, ADIRF, AHSG, AK1, AKR1B10, AKR1C1, AKR1C2, ALAS1, ALB, AMDHD2, AMIGO2, ANGPTL2, ANKRD10, ANPEP, APOA2, ARHGEF2, ARHGEF40, ARL4C, ASNS, ASPH, ASS1, ATP2A3, ATP5IF1,
ATP6V0A1, AXL, AZGP1, BDKRB1, BMP2, BSG, CACNA1A, CARD10, CBX1, CCL2, CCL8, CDC20, CDC25B, CDH1, CDH17, CDK5RAP3, CDKN1A, CEACAM1, CEACAM5, CEACAM7, CEMIP, CHAC1, CHGA, CHGB, CHST1,
CLGN, CLU, COL15A1, COL5A2, COMP, CPB1, CPE, CRLF1, CTSB, CTSK, CTSL, CX3CR1, CXCL1, CXCL2, CXCL3, CXCL8, CYFIP2, DAB2, DDIT3, DHRS2, DNAJC12, DUSP6, EEF1A2, ENPP1, EPHA2,
ETFB, EXT1, FABP1, FAM117A, FOSL1, FOXF2, FOXO4, FST, FZD7, GATA6, GDF15, GEM, GLS, GNG11, GPC3, GRP, GSTM3, HAS2, HBEGF, HEPH, HES1, HMOX1, HOXB2, HSD17B2, ID1,
ID2, ID4, IER3, IKZF1, IL11, IL11RA, IL13RA2, IL17RB, IL6, INHBE, INSIG1, INSM1, ISYNA1, JCHAIN, JUN, KRT14, KRT16, KRT17, KRT20, KRT81, LAMB3, LBH, LCK, LEF1, LEFTY1,
LGALS3BP, LGALS4, LGR4, LGR5, LHFPL2, LIF, LPCAT4, LRP8, LRRN3, LUC7L3, LYPD1, MAD1L1, MAF, MAMLD1, MATN2, MDK, MEIS1, MGAT4B, MLLT11, MMP10, MMP12, MMP2, MMP3, MRC2, MYBL1,
NDFIP1, NDUFS8, NECTIN3, NELL2, NIT1, NOTCH1, NPTX1, NQO2, NR0B1, NRIP1, NT5E, NTS, NUPR1, OLFM1, OLFM4, PANK3, PCDH17, PCK1, PCSK1, PDGFD, PDGFRA, PDZRN3, PEG10, PGF, PHLDA2,
PITX1, PLAT, PLAU, PLD3, PLK2, PLXNC1, PNMA8A, PPP1R1A, PRKCZ, PRSS3, PSPH, PTGS2, PTHLH, PTN, QPRT, RABAC1, RASA1, RGS13, RGS3, RNF128, RRBP1, RTN2, RUBCNL, RUNX1T1, SCD,
SCG5, SDC1, SERPINA5, SERPINA6, SERPINI1, SGCE, SHISAL1, SLC26A3, SLC7A8, SMAD3, SMAD7, SOWAHC, SOX4, SOX9, SPATA20, SPON2, SPRED2, SQSTM1, SST, STX1A, SUN1, TBX3, TFF3, TFRC, TM4SF1,
TM7SF2, TMEM158, TNC, TNFRSF10B, TOX3, TPM2, TPSB2, TRIB2, TRIB3, TTC3, TUBA4A, TUBB2B, UGDH, UGT2B17, VEGFA, VIL1, WT1, XYLT1, ZMIZ1, ZNF160, ZSCAN18

Gene set: Celecoxib
